DAD1
Homo sapiens, Harmonizome dataset CM4AI KOLF21J CRISPRi Gene Perturbation Atlas

defender against cell death 1. DAD1, the defender against apoptotic cell death, was initially identified as a negative regulator of programmed cell death in the temperature sensitive tsBN7 cell line. The DAD1 protein disappeared in temperature-sensitive cells following a shift to the nonpermissive temperature, suggesting that loss of the DAD1 protein triggered apoptosis. DAD1 is believed to be a tightly associated subunit of oligosaccharyltransferase both in the intact membrane and in the purified enzyme, thus reflecting the essential nature of N-linked glycosylation in eukaryotes. [provided by RefSeq, Jul 2008] (NCBI Entrez Gene Database, 1603)

Set type: gene perturbation
Association: gene-gene perturbation associations by differential expression of gene A following perturbation of gene B
Measurement: gene expression by RNA-seq

Increased expression (256):
TMPRSS11A CCRL2 EPPIN PCDHB9 CYB561D1 PGBDF UNC13C DDN PEAR1 PROB1 GJB5 HBA1 PGAM4 NXPH3 SLC46A3 ABCC2 CD5 SDHAF2 PDE6H SPOCK2 SLC5A7 FAM167A CDH9 WDR87 MS4A4A
GIP PAX6 FETUB TUBB8 AVP TMC3 CAND2 ACY3 GSTT2 FNDC3A MYL7 SLC22A6 OR6J1 SGCG TLN2 TAS2R13 RRP15 B3GNT3 ASMT TRPV5 TDRD6 RDH12 MOGAT3 GLIS1 OC90
TMEM121 MUC20 MRO OXT SCIN LOC114841035 TRPC7 LDB3 TCERG1L FRG2C FMO3 OR52E5 ZNF705A SPMIP2 CCDC42 CNTN6 SMC5 ELFN2 SLC7A13 STING1 LITAFD CIBAR2 ACP4 CBY2 GARIN1A
VXN CCDC190 CBLIF CCN5 VEGFD VSIR WDR93 ASIC4 WNT9B EDAR IFIT2 KLHL33 OR2A1 PLCXD3 ZNF99 USH1G ARHGDIG P2RY2 TAS2R5 CFHR3 IDO2 NR1I3 ULBP3 PNPLA1 SHC4
PLEK2 OPN4 C7 BARX1 MS4A13 GJD2 GJD3 OVOL3 C10orf67 SIX3 TP63 MR1 CERS3 SLCO2B1 HLA-DOB C8B HHATL ANKRD61 ASTL MLXIPL FCRLB CCDC154 CHRFAM7A GABRD KRT10
CPO TBPL2 TSPYL6 PDCL2 NTN5 KLK6 LRRIQ3 ZFP92 LRRK2 FAM209B ENTPD3 VWA3A PDZRN4 P2RX3 RRH PINX1 ALDH3B1 KLK11 CDH10 JSRP1 CATIP SLC7A9 SLC6A17 KCNF1 UNCX
SLC6A12 CDH19 COMP TPH1 SNTN RTN4RL1 PDE11A WNT4 PTCRA DKK1 HKDC1 LAMP5 OR14A16 SLCO1C1 TMEM255A GSTT2B ZNF112 AMPD1 CCDC170 BHLHA15 VPREB3 IL17D MMP12 ZBED6 PCDH20
WBP2NL ARMCX6 CYP26B1 DBX2 DCD LYPD5 ECM1 CD177 PRSS55 PRTN3 C1orf105 STMND1 NUTM2B CARD9 ZNF658 C19orf84 ESPNL NUTM2D POU3F2 ADGRG3 NRROS B9D2 PEBP4 NPR1 PRTG
TPO CEP85 BTG3 CAPN10 AFG3L2 EFR3A L1TD1 MARVELD1 MVK FXR1 FLRT2 LRRC32 ZNF135 KITLG GMFB ANAPC10 KLK13 GGTA1 ST13 PPP1R35 TMEM150A ARHGEF4 RHEB TRAK2 CAND1
ZNF138 TAF9 BDH2 BANP SH3BP2 TBC1D8 FHL2 ZNF92 RPIA KBTBD8 BOK CCDC28B PAK4 BASP1 MYO9A TGIF2 TDRKH SLC36A4 ANKRD36 CACTIN CUL9 SLC22A15 TTC7B TECR TOMM70
PQBP1 RBBP8 TMC7 SMARCAD1 VAMP3 SLC38A9

Decreased expression (116):
GPR22 RHBDF1 VPS9D1 PEX12 KPNA7 ALDH1L1 MFSD6L TMEM109 HDAC1 ACP5 AP3M2 C1orf167 PRKD1 TSKS DDX43 SMG1 SERF1B KCNJ8 CRYGS GNAZ IGFL4 GPR153 ELL3 CD226 SNX11
ENAH IQCC NECAB3 AMY2B ELOVL6 GLB1L2 COL9A2 LGALS9 SIDT2 GRAMD1C GPAT3 SELENOI TRMO MSMP TENT5C H4C2 ZC3H12D ZNF837 C1QTNF4 CDH12 MAGEE1 ARMC12 TECPR1 CCDC183 MUC4
KLK14 TGFB1I1 ALG8 EMC3 PIN1 MAP1S GABRR3 VPS39 VPS33A BICRA SLC4A11 IFTAP EPB41L1 SNX4 UBE2V1 MIDN SIGIRR EPS15L1 HESX1 SPATC1 C2orf15 GNB3 NANS PHF13 USP1
CNKSR3 SYNGAP1 ARMC10 MRPL1 TSSC4 SLC2A1 KCNH6 TOR4A UBA5 CGGBP1 THBS3 TFPT CSNK1G1 RBM26 CNOT9 ASB18 RUFY2 FANCE FAM177A1 TMEM39B STAC2 SENP8 LIN52 ILF3 GGCX
ROCK1 TMEM38B EWSR1 EARS2 TYMP SYCP3 CCDC77 AKAP1 PRKAG2 CHMP6 ANO7 ZNF90 RASL11B RAD17 RBM3 FEZ2
